# ITM2B

Organism: Homo sapiens
Source: CM4AI KOLF21J CRISPRi Gene Perturbation Atlas, Harmonizome

Up-regulated genes (225):
ACKR1, ACOT1, ACTA2, ADAM29, ADAM7, ADGRA1, ADRA1B, ADRB3, AKR1B15, AKR7L, ALDOB, AMIGO1, ANGPTL3, ANKS4B, ANLN, APOA2, ARHGAP15, ASCL3, ASMT, C1orf74, C8orf89, CA9, CAGE1, CAMTA2, CATIP,
CBR1, CCDC78, CCNA1, CCPG1, CD274, CD3E, CDK11B, CERS5, CFAP45, CFHR3, CHRNA6, CHRNB4, CISH, CLDN2, CLEC18C, CNPY2, CNR2, COLEC10, COXFA4L2, CRIPTO, CRYBB3, CSMD2, CST11, CSTF2, DCAF8L2,
DHX29, DNAAF2, DUS1L, DUX4, DYNLT1, EBF2, EOMES, ERCC6, ERICH6B, ERP27, ERVV-1, EVI2A, EXOC3L4, FAM209B, FGF16, FZD9, GAL, GALP, GAPDHS, GCSAM, GFI1, GJC2, GLRA3, GOLGA6D, GPD1L,
GPR6, GPR75, GRIFIN, HBZ, HEATR4, HEMGN, HID1, HLA-DPB1, HTD2, HTR4, HTR6, HUWE1, ID3, IGF2, IGFBP7, IL1R1, INSYN1, INSYN2B, ITIH2, IZUMO3, JRK, KCNA1, KCNN4, KCNS2, KCNV1,
KIF19, KIF3C, KISS1, KLF1, KLF4, KLK15, KLK5, LCN12, LEMD1, LGALS7B, LOC124906010, LOC124906892, LPA, LRCOL1, LRTM3, LTF, LY6G6C, MAFF, MAS1, MECP2, MEOX1, MUCL1, MYLK2, NANOS2, NDUFB7,
NIPAL4, NLRP3, NMUR1, NOD2, NOG, NOL8, NPY2R, NR1I3, NR4A3, NT5C1A, NTRK1, NXPE1, OASL, OAT, OR4D10, OR56A4, PCDHGA2, PDCL, PGC, PHGR1, PLA2G12B, PLA2G4D, PNLIPRP1, PNMA5, POLR2H,
PON1, PPM1J, PPP1R27, PPP2R2B, PPP2R3B, PRB4, PRR22, PSMC3, PSMC6, PSMD10, PSORS1C2, PTPRC, PVRIG, RAB29, RAX, RDH8, RECQL4, RPL14, RPL27, RTL8A, S100A14, SAMD11, SAMD12, SCEL, SCRN1,
SDR16C5, SEL1L2, SFTPB, SHKBP1, SLC10A5, SLC11A1, SLC18A1, SLC34A3, SLC36A3, SLC7A13, SLX1A, SMIM22, SMIM30, SNF8, SPINK13, SPRR2F, SRD5A2, STARD6, STK40, SYT8, TFEC, THOC7, THSD8, TLE6, TLR1,
TMPRSS3, TMPRSS4, TMPRSS6, TNNT3, TPBGL, TPP2, TRMT112, TSEN34, TSSK4, USP5, UTS2, VAX2, VCX3A, VPS35, VSIR, VWA3B, WFDC10A, WNT7B, YWHAH, ZIC4, ZNF514, ZNF556, ZNF639, ZNF843, ZSCAN16
